Gene list: Htt Knock-in mouse GSE26001 sample 2938
Species: Mus musculus
Database: Enrichr library Gene Perturbations from GEO
Study: GSE26001
Set type: genes differentially expressed after knockdown, knockout, mutation or overexpression of the named gene
Resource: http://www.ncbi.nlm.nih.gov/geo/

Up-regulated or higher (403):
2610528J11Rik, 2900054C01Rik, 8030447M02Rik, 9130008F23Rik, 9230114K14Rik, 9630010G10Rik, 9930031P18Rik, A130064L14RIK, Aass, Acsl4, Acsl5, Acta1, Acta2, Actc1, Adgrl2, Adrb2, Ahnak2, AI661453, Alox15, Alyreffm10, Amotl1, Amotl2, Ankrd50, Anxa1, Anxa3,
Anxa5, Ap1m2, App, Arap2, Arhgef26, Arhgef5, Arl4c, Baz1a, Bbx, Bhlhe40, Bmerb1, Bmp8b, Bnip3, Bpnt2, Ca2, Ca3, Ca4, Calcr, Cald1, Calml4, Capn2, Card10, Carhsp1, Cav1, Ccn1,
Ccn2, Ccn4, Ccng1, Ccno, Cd24a, Cd276, Cd34, Cdc50b, Cdh2, Cdkn1a, Ceacam20, Cebpd, Chd7, Chst15, Cited1, Cldn6, Cldn7, Clu, Cnn1, Cnn2, Coch, Col1a1, Col4a2, Col5a1, Col7a1,
Colec12, Comt, Crabp2, Crct1, Crim1, Crlf1, Crym, Csrp1, Cth, Cysltr1, D7Ertd143e, Dbn1, Dcxr, Ddit4, Ddx3y, Diaph2, Dnmt3b, Dok2, Dppa3, Dpysl3, Dsc2, Dsp, Dusp14, Dusp3, Dusp4,
Dusp5, Eeig2, Efemp1, Efhc2, Efnb2, Elovl1, Emb, Eno1, Enpp2, Eomes, Epha1, Erap1, Erdr1x, Errfi1, Esrp1, Ets1, F2r, F3, Fam107b, Fgf13, Fgf5, Fgfbp1, Fhl2, Fkbp10, Flnc,
Fndc3c1, Frmd4b, Fst, Fzd2, Gabrb3, Gadd45g, Gatm, Gbp2, Gbp2b, Gbp3, Gca, Ghr, Gja1, Glod5, Glrx, Gm16233, Gm2897, Gm3373, Gm9564, Gng12, Gng2, Golph3, Gpc3, Gpx3, Gpx8,
Gsn, Gulp1, H19, H2-Q7, H3c7, Hmgn3, Hs6st2, Id2, Ier3, Ifi35, Igfbp3, Igtp, Il33, Insm1, Irak3, Irf1, Irgm1, Irs1, Irs2, Itga3, Itm2a, Itpripl2, Jun, Kcmf1, Kcnk1,
Kctd12b, Kif1a, Klf6, Klf7, Klhl13, Kpna4, Krt18, Krt19, Krt8, L3mbtl3, Lad1, Lefty1, Lefty2, Lgals1, Lmo4, LOC100504348, Lpar4, Lpar6, Lpp, Lratd2, Lrrn4, Lrp2, Ltb, Magec2, Magel2,
Malat1, Marcks, Marveld2, Mex3b, Mfap3l, Mir22hg, Mixl1, Mkx, Morc4, Moxd1, Myl9, Nap1l2, Naprt, Nefl, Nefm, Nes, Neurod1, Nlrp9b, Nnat, Notch3, Nrep, Nrk, Nsmaf, Nuak1, Nudt11,
Nxf3, Nxt2, Otx2, P4ha2, Parp10, Parva, Pcdh1, Pde3b, Pdlim2, Pdlim7, Pdpn, Peg10, Perp, Pex2, Pfkfb3, Pgap1, Pgap4, Phlda1, Phldb2, Pi4k2b, Pim2, Pitx2, Pkdcc, Pak1, Pla2g7,
Plaur, Plcxd1, Plekhg2, Plin2, Plk2, Pls3, Pm20d2, Pmaip1, Pnma5, Podxl, Pou3f1, Pphln1, Prickle1, Prnp, Prom1, Prps2, Prrg4, Prss23, Prss8, Prtg, Psmb8, Ptk7, Ptpn14, Ptpn9, Pwwp3b,
Pxdc1, Pxdn, Pmp22, Rab30, Rab34, Radil, Rbms1, Rbp1, Rdh10, Reep3, Rhbdf1, Rhob, Rhox2a, Rhpn2, Rian, Rimklb, Rnd3, Rnf128, Zfp36, Rp2, Rprm, S100a11, S100a6, Sall2, Scml2,
Selenon, Selenop, Sema3c, Sema3e, Serinc5, Serpine1, Serpine2, Serping1, Serpinh1, Sertad4, Sesn3, Setd7, Sfmbt2, Sfn, Sfrp2, Sp5, Sh3bgrl, Sh3glb1, Shb, Shroom2, Shroom4, Skil, Slc16a3, Slc25a24, Slc27a2,
Slc40a1, Slc5a5, Smim3, Smoc1, Snhg14, Sos2, Sox11, Sox3, Spdyaos, Specc1, Spin2c, Sprr2a1, Sprr2a2, Spta1, St14, Stk26, Stx3, Sub1, Susd4, Syt11, T, Tacstd2, Tagln, Tapbp, Tax1bp3,
Tcf7l1, Tdrd5, Tek, Tent5b, Tes, Tgfb1i1, Tgfb2, Tgoln1, Tgoln2, Thbs1, Thbs3, Tmcc3, Tmem132a, Tmem47, Tmem54, Tmem63a, Tmem79, Tmem98, Tnfrsf12a, Tpbg, Tpm1, Tpm2, Trim12c, Trp53inp1, Tspan2,
Tspan5, Tspan7, Ttc23, Ugt8a, Unc5b, Uprt, Usp26, Utp14a, Uty, Vgll3, Vrtn, Vwa2, Vwa5a, Wls, Wnk1, Wnt4, Wt1, Yaf2, Zc2hc1a, Zdhhc9, Zfp146, Zfp608, Zfp758, Zfp946, Zic2,
Zscan4a, Zswim6, Zyx

Down-regulated or lower (197):
1700019A02Rik, 2310030G06Rik, 3110040N11Rik, 4930422N03Rik, 4930444M15Rik, AA415038, Acsl1, Aff1, Aldh18a1, Ampd3, Anpep, Hap1, Arhgap9, Arl2bp, Arl3, As3mt, Atp11a, B3galnt1, BC028528, Bdh2, Bmp4, Calb2, Ccdc112, Ccnd2, Ceacam1,
Celsr1, Chac1, Cisd3, Clgn, Cobl, Cotl1, Cpne5, Crabp1, Cryl1, Ctrl, D1Pas1, Dctd, Ddx19a, Def6, Dhodh, Dipk1b, Dixdc1, Dlgap3, E2f2, Egln3, Elmod2, Epas1, Epb41l4a, Esrrb, Etv4,
Exoc3l, F630007L15Rik, Fam25a, Fanca, Fbxo2, Fbxo31, Fcgr2b, Fhod3, Frmd4a, Fzd5, Gbx2, Gjb3, Gjb5, Gli2, GM10047, Gm6756, Gpsm3, Gpt2, Grtp1, Gsta3, H6pd, Hal, Hebp1, Herpud1, Hes1,
Hk1, Hspb6, Igsf21, Ildr1, Inhbb, Itpka, Jam2, Kank4, Kcnk5, Kdelr3, Khdc3, Kif26a, Kifc3, Kit, Klf15, Klf2, Klf4, Klhdc4, Lix1l, Lrrc34, Ly75, M1ap, Manba, Map10, Mcf2l,
Mical1, Mitf, Mlh3, Mmp17, Mmrn2, Mpv17l2, Mras, Msc, Mtus1, Mylpf, Mymx, Myo1f, Ndufb11b, Nkx6-3, Notum, Npr1, Nqo1, Ntn1, Ntpcr, Nupr1, Nynrin, Parvb, Pck2, Pdcl2, Pfkp,
Ggt1, Pgpep1, Phf11d, Pkn1, Plce1, Porcn, Pou4f2, Ppm1j, Prdm14, Prune2, Psma8, Tns1, Pycr1, Qprt, Rab29, Rad51c, Rasa3, Rasip1, Cabp1, Sall1, Sdr39u1, Sema4a, Septin1, Serpinb6c, Sfrp1,
Sgms2, Sh3bp1, Shisa2, Sipa1, Slc15a1, Slc29a1, Slc30a1, Slc47a1, Slc68a1, Slc7a1, Smarcd3, Smim19, Sox1, Spg11, Spire2, Ssbp4, Stag3, Stat6, Stk31, Stmn3, Sult6b1, Sycp3, Tamalin, Tbx3, Tcl1,
Tdrp, Tet2, Tex14, Tfeb, Tgfbi, Tle5, Tmem14a, Tmem51, Traf3ip2, Trf, Trib3, Trim63, Triml1, Tst, Upf3a, Xlr3b, Xlr4c, Zc3h3, Zfp385a, Zfp423, Zfp704, Zmat4
